FZD7 knockdown 96h HEPG2
Homo sapiens, Enrichr library L1000 Kinase and GPCR Perturbations

Set type: genes differentially expressed after knockdown, knockout, mutation or overexpression of the named gene
Resource: https://clue.io/

Up-regulated or higher (300):
SYCE1L, DUSP2, FOXP3, BRINP3, GLYAT, ZNF814, MTFR1, SLC1A3, ARHGEF15, GABRG2, SP4, ANXA2P3, RPL30, WDR70, TNNT2, ACSL6, NCAPH2, APH1A, TIMM8A, RAB30, RPS15, RPL35A, PREX2, RTF1, AAK1,
MAPK8, ICE1, OR1E1, TREH, CADM3, NPRL3, NCS1, RHEB, ABCF2, CYP2D6, TRIP11, NCAM2, KLF15, GJA5, MFAP2, MTSS2, UBL3, GNA11, CNOT4, CMKLR2, NOL10, SLC25A30, DHX16, SCUBE3, CNTNAP1,
SSTR4, ZNF571, DRICH1, AHI1, CA5A, EMCN, RPS2P45, ZBED4, ASAP3, PRM1, OPRPN, SLC39A9, TEX41, SUV39H2, ADRA1A, SNCB, MRPL52, RRH, RBP4, TADA2A, ADISSP, PRIM2, RIDA, COX7C, PON1,
TAF7L, HOXB2, MTM1, ADAMTS8, PITX1, PLD1, IFT54, SYNE1, ASMTL-AS1, C19orf73, APPL2, EED, EPB41L4A-DT, NPC1, TUB, PPARD, RIT2, RPL38, RPL27A, AQP4, KIF17, STXBP1, ZNF235, KEAP1, TRMT2B,
C1orf115, NPR3, DOC2A, CDH19, RREB1, CEBPG, ZNF493, MCAT, CRYGD, SOX18, FBXW11, APOC4, NOTCH3, CYP3A4, APOBR, CYP2A7P1, ZNF460, TAS2R4, H4C7, ANKRD36BP2, NENF, BRIX1, KCNJ5, MAU2, DDI2,
ARSD, PSMD12, SERPINA10, C3orf36, OR6A2, OR7C1, TRIM26, HEXIM1, MED16, RPA2, ACADL, GRIN1, LY6G6E, GLP1R, NDRG2, TNNI3K, GEMIN8, ADAM28, KIAA0509, FBXO4, LOC100130354, EYA3, CYP27A1, TUBA8, DLGAP1,
RPL21, SERPINB4, IZUMO4, DTNB, CARTPT, NAT8B, TBX6, LAS1L, ABCB11, TIAM2, RPL19, PRDM16, DISC1, FN3K, HOXA6, PPY2P, ACSM5, ATG12, YTHDC2, QTMAN, IL3, LPL, VENTXP1, LOC100131510, HERC6,
TASL, PHB1, STXBP5L, MMP15, HUWE1, RPL37, LINC00588, PREB, RFPL1S, HRH4, XBP1, CTNNBIP1, GNAI1, H4C1, TRIM48, LOC647070, ABHD6, RPS24, EOLA2, GABRA6, CNGB1, MVK, SIX2, TTC9, CHD2,
RPL9, SUPT4H1, FBL, ZBTB35, NPY2R, MYCNOS, ATP1B2, RAD52, IQSEC2, LRIT1, SMIM8, TECTA, CCDC40, BAZ1B, TBCC, PRKCE, SCARB1, BBS10, TP53, ACRV1, INHA, ZSCAN5A, SFTPB, MRPS18C, AMELY,
PCDH11X, VPS53, TLE2, CADPS, RAG2, INTS12, SYT12, CRAT, UCP1, PFKFB1, POM121L9P, MASP2, APIP, RAD1, CYP4A11, MAGEA8, TP53I11, MBL1P, PRKX, TLE1, BCL3, PPARA, LDAH, GOT1, LIMA1,
REPS2, SPIN2A, KCNK15, GAL3ST4, KCNA2, BECN1, TRMT9B, SHH, EDA, FTO, PSMD9, ZFP69B, PHF11, ATP5PB, FKBP1A, RFX2, PSMD5, FGF8, DMD, S1PR1, MST1L, LOC100093698, CDH9, MAPK4, URB1,
ACSL4, ZFP64, LRCH3, TMEM39A, H2BC21, TFR2, MMP28, CALD1, SCN9A, GPLD1, IFNA6, MRPL41, BZW2, CCDC30, ITSN1, TEP1, ZNF695, CPT2, GRM5, MIR9-1HG, ATP2B3, EIF5B, CHGB, FAM182B, EXO5

Down-regulated or lower (300):
ADARB2, ADCY3, ADCY8, AHSP, AKAP3, ALLC, AMBN, ANXA13, APC2, APOL2, ARIH2, ARMC7, ATG4B, ATP6V0C, ATP8B2, BMI1, BMP1, BORCS6, BORCS8, BRD3, BRF1, BTF3, BUB1, C13ORF41, CA5B,
CAPN10, CARD14, CCDC51, CCNL1, CCNL2, CCRL2, CDC25A, CDH8, CDK4, CDK5, CEACAM3, CELSR2, CELSR3, CEMIP2, CHRNE, CLIC3, COL2A1, COLEC10, CREBZF, CRTC1, CRYBB2, CSK, CTC1, CTSG, DDB2,
DDR1, DGKA, DLX6, DNAJB12, DOC2B, DRG2, DUS2, DVL2, DZANK1, EBAG9, EDEM1, EEF1A1, EEF1AKMT2, EHMT1, ELOVL4, ELP4, EMILIN2, ENTPD2, ERGIC3, EXTL3, FAM171A1, FAP, FASLG, FBXO9, FGF3,
FKBP9, FOCAD, FOLH1, FUBP3, FUT7, FYN, GAB1, GABRR1, GAGE1, GCFC2, GDE1, GDF15, GFOD2, GJA9, GLT8D2, GMEB1, GNB1L, GOLGA8B, GPATCH2L, GPR107, GRIK5, GUCY2D, HGH1, HIF1A, HRAS,
HSD17B11, HTR6, IGF1R, IGHA1, IGHG1, IGLL1, IKBKB, IL1RAP, IL1RAPL2, IL4, INO80B, ITGAE, IVL, JADE2, JAG1, KAT6A, KBTBD4, KCNC4, KCNK7, KCNQ4, KEL, KIAA1549L, KIAA1661, KLHL12, KLHL25,
KLK5, KRT23, LAMP2, LAP3, LGALS3BP, LINC00312, LINC01565, LOC100129648, LOC100507619, LOC284244, LOC730101, LOC79999, LRP1, LRP5L, LRRC19, LRRN2, LYPLA2, MALT1, MAN2B1, MAP6D1, MAPK13, MAPKAPK3, MBD1, MEAK7, MLL4,
MMP11, MMP20, MORC1, MRPL28, MTHFR, MVP, NADSYN1, NAT10, NCR2, NIN, NME1, NME3, NOCT, NPPC, NRDC, NUCLEOLIN, NUDC, NUDT18, NUMA1, OGFOD2, OMD, OR7C2, OS9, OSBPL10, OTUD7B,
OXCT2, P4HA1, PACS2, PAX5, PAX7, PCBP3, PCDHGA11, PCGF2, PCNA, PDIA2, PDIA4, PDZD7, PHLDA2, PIDD1, PIGC, PIGN, PLA2G2E, POFUT2, POLR1HASP, POMC, POU3F2, PPCDC, PPIA, PRDM2, PRPSAP2,
PSMB5, PTPN1, PTRH2, PYGO1, PZP, R3HCC1, RAD54B, RBFA, RECQL5, RGS20, RIMS2, RPL32, RPL41, RPL7A, RPLP0, RPN1, RPS10, RPS18, RPS19, RPS23, RPS29, RPS6, RRM1, RTEL1, RUBCNL,
SAP30L, SBSPON, SDHB, SEMA3B, SEMA7A, SENP2, SEZ6L, SGMS1, SH2B1, SH3BP1, SH3TC2, SLC18A1, SLC22A1, SLC22A2, SLC8B1, SMARCC1, SMPD3, SND1, SNRPA1, SNTG2, SNX16, SOX3, SPDL1, SPTA1, SSX5,
ST3GAL2, ST8SIA2, STARD7, STK11, SUCO, SYT13, TBC1D10B, TBL2, TEX10, TH, TM7SF3, TM9SF4, TMEM50A, TMSB10, TOR1A, TP53AIP1, TPH1, TPRA1, TRMO, TRMT61A, TSC1, TSR3, TTF1, TUBA1A, TUBAL3,
TUBBP5, TUSC2, TXNRD2, UBAP2, UBASH3A, UBE2Z, UBE4B, UBOX5, UCP3, USP6NL, VCP, VGLL4, WDR4, WDR44, WDR6, WNT1, XPO7, ZBTB25, ZMIZ2, ZMYM5, ZNF442, ZNF510, ZNF536, ZNF550, ZNF639
